Organism: Homo sapiens
Source: Enrichr library LINCS L1000 Chem Pert
Set type: genes differentially expressed after treatment with a drug or compound
Resource: https://clue.io/

Up-regulated or higher (40):
AGK, ANKRD12, ARID1A, ATF4, ATP2C1, BHLHE40, BIRC2, CA4, CASKIN2, CD81, CETN1, CLN3, COMMD4, CRYZ, DECR2, EP300, FDFT1, GPD2, HHLA1, IDH3A, IPO7, KIAA0509, MAPKBP1, MCM3, P2RY2,
PGRMC1, POLR1HASP, ZNF839, ZNF84, ZNF93, ZNHIT1, ZNRF4, ZP2, ZPBP, ZRSR2, ZSCAN12, ZSCAN16, ZYX, ZZEF1, ZZZ3

Down-regulated or lower (25):
- ADH5 (alcohol dehydrogenase 5 (class III), chi polypeptide)
- ANXA5 (annexin A5)
- ASRGL1 (asparaginase and isoaspartyl peptidase 1)
- DDT (D-dopachrome tautomerase)
- DTNB (dystrobrevin beta)
- GRIN2C (glutamate ionotropic receptor NMDA type subunit 2C)
- GUCY1B1 (guanylate cyclase 1 soluble subunit beta 1)
- HOXA10 (homeobox A10)
- IFNA2 (interferon alpha 2)
- IL16 (interleukin 16)
- KCNJ12 (potassium inwardly rectifying channel subfamily J member 12)
- KRT5 (keratin 5)
- LPGAT1 (lysophosphatidylglycerol acyltransferase 1)
- NCK2 (NCK adaptor protein 2)
- NR0B1 (nuclear receptor subfamily 0 group B member 1)
- NR0B2 (nuclear receptor subfamily 0 group B member 2)
- NXT1 (nuclear transport factor 2 like export factor 1)
- TMCO1 (transmembrane and coiled-coil domains 1)
- YRDC (yrdC N6-threonylcarbamoyltransferase domain containing)
- ZNF287 (zinc finger protein 287)
- ZSCAN5A (zinc finger and SCAN domain containing 5A)
- ZSWIM1 (zinc finger SWIM-type containing 1)
- ZWINT (ZW10 interacting kinetochore protein)
- ZXDB (zinc finger X-linked duplicated B)
- ZXDC (ZXD family zinc finger C)

Set: CPC006 PC3 6H-calpeptin-10.0
